# Rna-Sequencing Tsg101 Transgenic Cardiac GSE126653 1

Organism: Mus musculus
Source: Enrichr library RNAseq Automatic GEO Signatures Mouse
Set type: genes differentially expressed between conditions of a GEO RNA-seq study

Up-regulated or higher (250):
Ikbkg, Cdv3, Hspa1b, Dym, Rnf115, Epdr1, Mettl27, Nqo1, Tubb2a, Map1a, Inpp5j, Ipo11, Hecw2, Maged1, Nceh1, Cers6, Gstp2, Slc4a4, Mgst1, Esd, Gsr, Pip5k1b, Prdx6, Pla2g7, Ppfibp1,
Hsp90aa1, Dhx37, Mllt3, Gdf15, Aim2, Chpt1, Tubgcp4, Tsg101-ps, Sqstm1, Ugcg, Tpp1, Nrxn2, Mafg, Gsta5, Cct3, Hk1, Mapt, Kif26b, Mcl1, Dnajb1, Gabarapl1, Cytip, Tgm2, Serpine1, Sema3c,
Arpp19, Eif1a, Polr3g, Atp11a, Tbcel, Rtn4, Col4a5, Pgap2, Fbxl22, Rab30, Ankrd1, Glul, Txnrd1, Flnc, Acsf2, Tex2, Nadk2, Zfp300, Hspb1, Mmd, Tmem205, Gbe1, Rai2, Tlr4, Bag2,
Qsox1, Rras2, Mreg, Prlr, Prdx1, Vegfd, Klre1, Gclc, Met, Gnptab, Plbd1, Ctsd, Ttc39a, Myo5a, Slc5a3, Dus2, Ptgds, Gyg1, Osgin1, Phospho1, Slc17a7, Sec31a, Prps2, Pter, Slc25a5,
Dusp4, Ptp4a1, Gstp1, Dact3, Atpaf1, Cd151, Slc6a8, Lonp2, Adam19, Gk, Rnf11, Togaram2, Ahrr, Ppfibp2, Jdp2, Sirpa, Gpc1, Srxn1, Adra1a, Htatip2, Cdh8, Tent4b, Ppm1e, Abhd4, Cebpb,
Clic4, Tmem117, Gm20481, Dmpk, Aox1, St3gal5, Ephx1, Hsph1, BC004004, Ipo5, Pgm2, Mroh1, Slc40a1, Wnk1, Prkaa2, Myl9, Chm, Cds2, Dmxl2, Thsd4, Stip1, Insig1, Slc7a5, Afg3l2, Degs1,
Cfl2, Tuba1c, Gsta2, Gck, Gpi1, Grk5, Cat, Ppa1, Bcl2, Tbx15, Dnajb4, Megf9, Mtor, Hsd17b11, Hspa1a, Gadd45g, Zfp385b, Vwa7, Sgms1, Ralgps1, Gsta4, Bach1, Atp13a3, Tsg101, Cd63,
Gpx4, Mlec, Tshz1, Entpd5, Glns-ps1, Nudt12, Scd4, Plbd2, Txn1, Rgs7bp, Lrp13, Acta2, Mapre2, Sord, Slc16a7, Myc, Nol3, Ttll7, D7Ertd443e, DUSP13, Il5ra, Ncf1, Tuba1b, 2700049A03Rik, Cpxm2, Ppp1r10,
Tmprss11b, Spta1, Igf2bp2, Tfrc, Akr1a1, Ddo, Ap1s2, Ugp2, Gstm2, Gstm1, Fth1, Ftl1, Rragd, Gstp-ps, Tob2, Pir, Tmem116, Snap91, Runx3, Tmem144, Pgd, Me1, Proser2, Pals2, Hspa4l,
Creg1, Trim16, Fat2, Ccn2, Gsta1, Zfp568, Kcnip2, Trim54, Gclm, Sorbs2, Grip1, Usp20, Tpp2, Inpp4b, Strn, Tbce, Cdh4, Phkb, Atic, Tnip1, Nmrk2, Ckb, Enah, Dusp3

Down-regulated or lower (250):
1700025G04Rik, Abcb4, Adamts10, Adamts7, Adcy6, Adgre5, AIM1, Aldob, Als2cl, Ano1, Ano10, Anp32a, Anxa11, Apba3, Apln, Aplnr, Aqp7, Arhgef17, Arhgef25, Arl3, Asap3, Atp1a2, Atp1b2, BC034090, Bckdha,
Bcl6, Bmp4, Cacna1g, Cacna2d1, Cacna2d2, Cadm4, Camk2b, Capn3, Casq1, Cav1, Cavin1, Cavin2, Ccdc141, Ccni, Cd93, Cdc42ep1, Cdh5, Cenpa, Cenpf, Cidec, Clcn1, Clec14a, Cmya5, Cntn2, Crhr2,
Cryba4, Cxcl12, Cyp2d22, Cyp4b1, Cyth1, Dbh, Dcaf11, Dennd2b, Dgat2, Dgka, Dnmt3a, Gpt, Dtx3, Ech1, Eepd1, Efnb3, Egln3, Endou, Eng, Hlf, Epha4, Ephb1, Epop, Ets1, Evl,
Exoc3l4, Fam131a, Fam181b, Fam78a, Fam81a, Fbxo10, Fgd1, Fhod3, Fitm1, Fitm2, Fkbp4, Flt3l, Fyn, Gal3st3, Gfra4, Gm14267, Gm31663, Gnao1, Gpr22, Gpsm1, Gpt2, Gramd1b, Grb14, Grk3, Gsdmd,
Gstk1, Gstt2, Gucy1a1, H1f0, Has3, Hcn4, Hmgn2, Hspa12b, Htra1, Hyal1, Iffo1, Ifi203, Ifi35, Igsf1, Il15, Il17re, Inf2, Inka2, Ipo13, Itpr2, Ivd, Kank3, Elk3, Kcnj5, Kcnj8,
Kif26a, Ky, Lamb3, Lgi1, Limch1, Lrp4, Lrrc3b, Lrrc4b, Ly6a, Ly6e, Magix, Mamstr, Maob, Map4k2, Mapk12, Mavs, Mccc2, Mdfic, Mecom, Megf6, Mgat3, Mmp15, Mpv17, Mycn, Myct1,
Mylk4, Myot, Nherf2, Nrep, Nudt4, Nynrin, Obsl1, Oprd1, P2ry13, Palm, Paqr4, Pde2a, Pdlim4, Phactr1, Phkg1, Pirt, Pitpnm3, Pkia, Pkn3, Pla2g4e, Plcd1, Plcd3, Plekha6, Plk2, Plpp7,
Podxl, Polq, Ppil1, Psmb9, Ptchd3, Rasd2, Rasl10a, Rassf9, Rbfox1, Rcor2, Rflnb, Rgs3, Rgs6, Rhbdl3, Rhoj, Rnf181, Rsad2, Rxrg, Sbk2, Selenbp1, Sema6c, Septin4, Sfrp5, Sh3rf2, Sigirr,
Slc25a34, Slc26a10, Slc41a1, Slc43a3, Slc44a2, Slc6a6, Slc7a1, Slc7a2, Smtnl2, Sncaip, Sned1, Sox18, Sox7, Sp110, Sparcl1, Spryd7, St3gal4, St6galnac6, Stc2, Steap4, Syt7, Tac1, Tap1, Tbx5, Timeless, Tjp1,
Tm4sf1, Tmem150c, Tmem50b, Tmprss13, Tnk2, Tnnt1, Tor4a, Trabd2b, Trim68, Trim7, Tsnax, Tubgcp6, Uaca, Uba7, Ushbp1, Vamp5, Vstm4, Wnk2, Wnt5a, Wscd1, Ybx2, Zfp106, Zfp960, Zfyve21

Study: GSE126653
